Set: Dexibuprofen-239 mg/kg in CMC-Rat-Kidney-5d
Species: Rattus norvegicus
Database: Enrichr library DrugMatrix
Set type: genes differentially expressed in rat or human cells and tissues after a compound
Resource: https://ntp.niehs.nih.gov/drugmatrix/

Up-regulated or higher (341):
Nme1, Top1, Cpd, Son, Rnf128, Adhfe1, Capn15, Tbce, Map4k3, Pdia3, Cryz, Lgals3, Klk1b3, Prkra, Acaa2, Mgp, Smad5, Ndufb8, Shisa5, Atp6v1f, Acsl1, Rps5, Fahd2a, Cdo1, Eci3,
Lrpap1, RT1-DMb, Adh1c, Akr1a1, Wls, Ctsd, Id3, Scoc, Lias, Hsd17b10, Dhrs11, LOC120102456, Pold4, Rarres2, Psmc1, Eps8l2, Tmem176a, Ezh1, Ypel3, Rbm39, Hacl1, Hadhb, Tgm2, Srrm2, Pgk1,
Ppp1cc, Upb1, Cyb5a, Tns1, S100a4, Calm2, Sult1a1, Txnip, Tmem205, Rpl12, Kmt2b, Selenof, Mrpl9, Gpx3, Cpped1, Pts, S100a9, Atp5mc1, Ccdc12, Xylb, Psmc2, Ssr2, Copb2, Hdac6, Glod5,
Rab5if, G6pc1, Ctsz, Nudt4, Macrod1, C1qc, Dnaja2, Nit2, Idh3g, Auh, Fuca1, Akr1b1, Psma5, Ndrg1, Ndufs7, Ldhd, Mrps9, Vmp1, Cdh1, Hrg, Anxa5, Tagln2, Prodh1, Hnmt, Hspa5,
Wbp2, Kdelr1, Tceal9, Prph, Polr2g, Fxyd2, Cubn, Kiaa1191, C1qbp, Usp33, Plau, Lrp2, Churc1, C1qa, Rpl29, Clta, Acaa1b, Ndfip1, Pnpla2, Mpdu1, Sult1c2a, Ybx1, Nit1, Arf4, Pfdn5,
Ppp2r1b, Popdc2, Tmed2, Ahcy, Cth, Lcp1, Rps10, Ethe1, Cyp2e1, Sdcbp, Mtarc1, Arf5, Psma1, Dnpep, Psmd3, Serping1, Cr1l, Mrpl53, Comt, Anapc2, Rpl39, Atp6v0e2, Etfb, Atp6v0b, Hand1,
Sert1, Sypl1, Mrps35, Tmbim6, RGD1561181, Lamtor2, Cltc, Plac8, Alas2, Hipk1, Rnaset2, Cstb, Ggh, Mif, Serpina3n, Cnot10, Umod, Wfdc2, Raly, Slc7a12, Ybx3, Retsat, Vnn1, Dusp3, Ldhal1,
Dus1l, Capg, Aadat, Immt, Ldha, Fam120a, Pabir1, Ncbp1, Gdi2, Rps19, Aldh3a2, Rps15, Atp5f1c, Tyrobp, Zfyve21, Plpbp, Myh9, Rps8, Dmgdh, Mrpl15, Ezr, Cmpk1, Glyatl2, Dpyd, Ddx6,
Snrnp27, Rpl10, Anxa1, C10h5orf15, Hadh, Rpsa, Cnppd1, Ehhadh, Txn1, Maf1, Acadl, Nubp1, Ap2m1, Tgoln2, Fhl2, Mrps7, Tbc1d14, Fcgrt, Mgat3, Lrpprc, Use1, Acsl3, Rexo2, Diaph1, Hdac1,
Slc38a2, Jam2, Rps7-ps20, Trir, Gchfr, Ndufs2, Pigr, Nherf1, Cmbl, Echs1, Vps51, Ndufa3, Tmed9, Dstn, Fcgr3a, Araf, Ewsr1, Selenop, Nop53, Tpcn1, Uqcrc2, Srsf11, Slc27a2, Rnf5, Igfbp5,
Pecr, Ca2, Clns1a, Dock8, Alox15, Ftcd, Vegfa, Mrps23, Mccc1, Stt3b, Swi5, Ccl6, Chpt1, Perp, Etnk1, Ubl3, Tfrc, Spp1, Atp5mc2, Septin2, Napa, Nptxr, Haao, Tspan12, Amacr,
C1qb, Ak3, Acss2, Tpt1, Galm, Inhbe, Tsen34, Ibsp, Clec4a3, Prdx2, Rida, Ptpn18, Hmgb1, Decr1, Chd1l, Snw1, Hmga2, Mpnd, Gamt, Marchf6, Gpx8, Aldh6a1, Gclc, Atp6v1c2, Med1,
Psmb7, Csrp1, Acox1, Nop10, Ctsl, Itm2c, Adora3, Tacr1, Nek7, Abcb10, Psme1, Psmd2, Slc38a3, Rpl32, Lyz2, Dcn, Trappc6a, Psmb4, Chkb, Gnmt, Mecom, Slc6a18, Ren, Ephx2, Lhpp,
Suclg1, Psma2, Sod2, Aifm1, Npm1, Slc25a10, Hprt1, Lamp2, Psme2, Cd63, Acp5, Prpsap2, Nedd4l, Ppp1cb, Cp, Pck1

Down-regulated or lower (259):
Abhd17c Acsl4 Acta2 Acy1 Agxt2 Akr7a3 Alkbh3 Ankib1 Anp32e Anpep Apcs Apoo Arid2 Armc10 Arpc1a Atp1b1 Atp5f1a Atp5f1d Atp5mc3 Atp5pb Atp5po Atp6v1c1 Babam2 Bag1 Bckdk
Bkgd Bri3 Btbd2 Btg2 Bzw1 C13h1orf115 Calb1 Calm3 Calml4 Canx Capn6 Cbs Ccng1 Cd74 Cdc42 Cdhr5 Cdv3l1 Ces1c Cggbp1 Chd8 Cib1 Cisd1 Cisd3 Clk4 Cltrn
Cnpy3 Col6a3 Cops9 Copz1 Cotl1 Cox14 Cox19 Cox7b Crat Crtap Crym Csde1 Ctbp1 Ctsh Cx3cl1 Cycs Cyp51 Dcxr Ddc Ddit4l Degs1 Dio1 Dlat Dnajc15 Dph3
Dpp7 Dram2 Dusp7 Echdc1 Eef1b2 Eef2 Egf Ehd1 Eln Emc10 Enpep Erp29 Espn Fads1 Fahd1 Fam98a Fbln5 Fbxo9 Fmo1 Fth1 Fuom Furin G0s2 Gadd45a Gars1
Gatm Gbe1 Gc Gclm Glb1 Glul Glyr1 Gpc1 Grhpr Gsta3 Gstp1 Gstt3 Gucy1b2 Gyg1 H1f0 Hao2 Hcfc1r1 Herpud1 Hexa HIST1H4B Hmgn3 Hnrnpm Hsbp1 Hspbap1 Iah1
Igsf11 Isyna1 Itpa Jade1 Jun Kcna2 Khk Pnp Krt7 Lactb2 Lamp1 Lamtor1 Ldhb LOC103690178 LOC302085 LOC690109 Lsm10 Manba Mbd3 Me1 Micos10 Minpp1 Mpc1 Mpst Mrfap1
Mrpl16 Mrpl28 Mrps25 Msmo1 Msrb1 Mtarc2 Mtch2 Nat8f3 Ndufa5 Ndufb10 Ndufb11 Ndufb5 Ndufb7 Nedd8 Nlgn2 Nomo1 Nrep Nudt7 Odc1 Ola1 Oplah Osgin1 Pah Park7 Pccb
Pgam1 Pgcka1 Phpt1 Pkig Plcg1 Pnrc1 Polr2f Ppp2ca Prelid1 Prkg2 Prodh2 Psat1 Psph Ptpro Rab11fip5 RGD1564906 Rin2 Rnls Rnpep Rpl23 Rpl6 Rps11 Rps17 Rps20 Rps3a
Rps6 Rraga RT1-Da S100a1 Samm50 Sat2 Scamp2 Scnm1 Scp2 Sdhb Serf2 Sfrp2 Sgta Slc17a5 Slc19a1 Slc22a12 Slc22a18 Slc25a30 Slc29a3 Slc2a5 Slc37a4 Slc6a8 Sod1 Sparc Spp2
St3gal6 Stmn1 Dst Sumo3 Tbca Tcp1 Thada Thnsl2 Timm13 Timm17a Timm8a1 Tle5 Tmed7 Tmem183a Tmem256 Tnc Tpm2 Tsc22d1 Tsku Tubb4b Tubb5 Uap1l1 Ube2z Ugdh Uqcrh
Uso1 Vdac2 Vps29 Wsb2 Xpr1 Xylt1 Ythdf3 Zfand6 Znrf1
